Gene list: AMG-487
Species: Homo sapiens
Database: Enrichr library LINCS L1000 Chem Pert Consensus Sigs
Set type: genes differentially expressed after treatment with a drug or compound
Resource: https://maayanlab.cloud/sigcom-lincs/#/Download

Up-regulated or higher (248):
IL11RA CENPE MID1 ATF3 NOTCH1 VAV3 BCL3 CDC37 SALL2 SLC26A3 CDC25B PRKD3 LPCAT1 AUTS2 SLC24A3 HMGCS2 RPS4Y1 KIF18B ACTN1 CKS2 DDX42 MVP ANPEP LEF1 TGFBI
TNC BNC2 C2CD5 DCHS1 GPD1L ARNT2 GPA33 CCNB1IP1 SOX9 LRRC15 CADPS2 RUBCNL TBC1D16 NEK2 LXN C1S IGF2BP2 RAC2 TRIB2 MMP1 NLGN4X ADI1 FKBP4 TTC3 BICC1
NME4 LOXL2 DNAJC12 EEIG1 TESK1 ZNF274 CLIP2 EGR2 TMPRSS2 KIF5C FBXL12 PROM1 SMARCC2 AKR1B1 RGS13 HOXA10 CTSK SLC25A46 SELENBP1 CKB NR4A1 SRSF1 TFRC CTSB SLC19A2
ZNF91 S100P DGKD ST8SIA1 PPM1H CEMIP ELP1 CXCL3 RPL39L PHLDA1 SETD5 PTCH1 LRIG1 ID4 NLRP2 IL32 EPHB2 RHOBTB3 MRPS2 PIN1 DRAP1 MAVS SLC2A1 NAV2 UPF3A
VCL RSAD1 THBS1 TCL1A RNF144A GRIA2 ATP1A1 PNMA2 GPM6B CCL2 COL6A2 LUM NEBL CCNB1 RPL10 UGT2B17 PITX1 SCD FABP1 GPX2 C1R MBOAT2 PURA CTSA SPINK4
SLC37A4 ACSS3 KRT81 OFD1 SLC1A1 LRCH3 IGFBP5 MMP3 KAT6B GPRASP1 PLAT TENT5A MT1M MME TMEM158 SRPX GREM1 NPY1R PLIN2 CLCA1 LUC7L3 NOTCH2NLA CSF2RB SATB2 PFKM
DEFA5 PAX5 DNAJA3 MYB CBX7 HEPH HNRNPH3 ASPM SEMA5A UBE2S NEDD9 HNMT SNRPB FABP7 YWHAQ ZG16 TOX3 TSPAN13 MAPKAPK5 STC1 RAB15 PSIP1 TRAF5 NRCAM VEGFA
CXCL2 GABRE NNMT HILPDA CEACAM6 TAF1D BMP4 PCOLCE RNF43 CHN1 BAMBI ABCC4 PKM OLFM4 MYLK TGM2 OLFML3 IL6 CLCN3 PLXNB2 TSC22D1 CDH17 SOD2 COQ8A SNCAIP
ODC1 BIRC3 CYCS CAPG ABHD4 ABCC5 UBL3 USP11 INPPL1 CXCL1 FBXO11 IL13RA1 TUBB2B FTH1 EFEMP1 DEFA6 PFKP AXIN1 SLC39A14 MARCKS TPM4 UCHL1 PHIP PGAM1 RUNX3
RELB ST13 UBP1 PIP5K1B GGA1 COL6A1 SLC22A5 MIOS ALCAM APLP2 SLC25A14 TWIST1 SLC25A6 LAMA4 TCTA LY75 NES COCH CXCL8 PMP22 VCAM1 GPI PLPP3

Down-regulated or lower (248):
ACSL3, ADAM28, ADRB2, AKR1C1, AKR7A3, ALPG, AMDHD2, ANO1, ANXA5, APOC2, APOD, AQP3, AQP5, ARG1, ARHGDIB, ARID4B, ASPN, ATAD2, BCAS1, BEX1, BRD2, C3AR1, C7, CAPN3, CASP2,
CCL5, CCR1, CCR2, CD1D, CD1E, CD40, CD53, CDC42EP3, CES1, CFD, CFH, CGA, CGRRF1, CLDND1, CLEC11A, CLEC2B, CLIP1, COXFA4L2, CRABP2, CRCT1, CRYBG3, CST6, CTSV, CX3CR1, CXCL11,
CXCL14, CXCL9, CYP2C18, DCK, DCUN1D4, DDX60, DEFB1, DEPP1, DMD, DNAJB4, DNAJB6, DPP4, DSC1, DSG1, E2F2, EAPP, EFNA1, FBXW7, FKBP5, FLG, FRMD4B, FZD6, GABRP, GCH1, GIMAP4,
GIMAP6, GLTP, GMFG, GNAI1, GNLY, GPC3, GPR37, GPX3, GSTA1, GSTM3, GTF2B, HAL, HAMP, HBP1, HERC6, HIP1, HIPK3, HLA-DQA1, HLA-DQB2, HOPX, HS3ST1, IFI27, IFI44, IFI44L, IFI6,
IFIT1, IFIT3, IFITM2, IFNGR1, IFRD1, IKZF1, IL18, IL1RN, IPO13, IRS1, ISG15, ITGAM, IVL, KCNJ15, KCTD12, KLF5, KRT1, KRT14, KRT16, KRT17, KRT2, KRT23, KRT5, KRT6A, KRT6B,
LAMA2, LAMP5, LCE2B, LGMN, LYN, LYPLA1, MAOA, MBP, MED6, MEIS1, MERTK, MGAT1, MGP, MNAT1, MPZL2, MRPS16, MSMB, MUC5AC, MYH10, MYL12A, MYRF, NDN, NEFM, NFATC3, NFIB,
NFKBIA, NKX3-1, NOD2, NTRK2, NXN, OAS2, OAS3, OASL, OLR1, OSBPL1A, OSTF1, OXR1, PAK1, PALMD, PBX3, PCLAF, PCYOX1, PDLIM1, PDLIM3, PECR, PEG3, PFKL, PIK3IP1, PKP3, PLAAT3,
PLAAT4, PRKAA1, PRKCH, PRKCQ, PRNP, PRRG4, PSMD4, PTP4A3, PTPRN2, PYCARD, RAB11FIP1, RAP1GAP2, RFTN1, RGS10, RGS4, RGS5, RNASE6, RNF141, RORA, RRAS2, S100A2, SAMHD1, SCGB1D2, SCGB2A1, SCGB2A2,
SERPINB5, SHB, SIX1, SLAMF7, SLPI, SLURP1, SMAD2, SNAP25, SOWAHC, SP140L, SPATS2L, SPINK1, SPINK5, SPRED2, SPRR1A, SPRR1B, SST, STAR, STAT4, STK10, STK17A, STX3, TDO2, TF, TFPI,
THBS2, THBS4, TINAGL1, TLR2, TLR4, TMEM40, TMEM45A, TMOD3, TMT1A, TOB1, TOR1A, TPPP3, TSC22D3, TUFT1, TXNIP, UBE2G1, UGCG, USP7, VASH1, VNN1, VTCN1, WDR47, ZBED2
